Sulfanilamide-636 mg/kg in Corn Oil-Rat-Kidney-3d
Rattus norvegicus, Enrichr library DrugMatrix

Set type: genes differentially expressed in rat or human cells and tissues after a compound
Resource: https://ntp.niehs.nih.gov/drugmatrix/

Up-regulated or higher (304):
Etnk1, Tbca, Gstt3, Tmlhe, Pccb, Zdhhc16, Mrpl16, Tmem14c, Son, Timm10, Purb, Msrb1, Tprg1l, Me1, Dusp3, Rack1, Psmb7, Comt, Crym, Prodh2, Pdia3, Hspa8, Mrpl28, Tmem256, Fbxw5,
Tmed9, Psmc1, Acaa2, Dlc1, Dnpep, Rps17, Ifrd1, Jup, Acadvl, Cebpd, Tob2, Cnn3, Jun, Zfp36, Clk4, Ier2, Kgd4, Id1, Mrps7, Anxa1, Rarres2, Timm13, Uqcrc2, Egr1, Tuba1b,
St3gal6, RGD1564906, Selenbp1, Vps51, Acads, Ces1c, Ap2m1, Coq7, Ggh, Rpl10a, Dhrs11, Nap1l4, Rhog, Slc22a1, Cxcl10, Espn, Ctsf, Dcxr, Gatad1, Srsf5, Ttc1, Egr2, S100a16, Xylb, Fxyd2,
Naxd, Ctnnbl1, Tpm2, Txnip, Tarbp2, Rps3a, Atp1b1, Rps10, Junb, C5h1orf210, Pnrc1, Akr7a3, Bola1, Fgf9, Ipo7, Dpys, Macroh2a1, Gars1, Zfp36l1, Prdx2, Emc10, Gadd45a, Adipor2, Rfwd3, Arpin,
Cisd3, Arl2bp, Psme1, Fahd2a, Apoe, Crem, Med21, Fth1, Rpl23, Dph3, Tmed7, Tyrobp, Ccn2, Psma6, Pts, Vps25, Cdv3l1, Pop5, Med1, Upb1, Inmt, Thap3, Cdhr5, Rgs2, Apcs,
Slc22a12, Dusp5, Pmvk, Rps15, Nubp1, Yrdc, Ezr, Sik1, Klf6, Ctsh, Herpud1, Acadl, Bckdhb, Lage3, Ripk4, Zfp36l2, Ren, Tle5, Slc25a33, Cope, Isyna1, RGD1561181, Khk, Pfdn5, Rexo2,
Gsta2, C18h18orf32, Hspa5, Gpha2, Zfand6, Mrps23, Rpl12, Ldhal1, Pmpca, Per1, Osgin1, Gem, Tmem223, Mtarc2, Itpa, Sertad1, Acy1, Slc4a4, Sae1, Fam120a, Slc25a25, Calb1, Itm2c, Tmem50a, Rpsa,
Dpp4, Sar1b, Rps19, Cyp2e1, Mpst, Btg2, Rpl32, Psmd5, Cdo1, Klc1, Naxe, Dnajc15, Rrp7a, Txndc15, Rab17, Lmcd1, H1f0, Sptlc1, Hnrnpm, Echdc2, Ndufb8, Erlin1, Spcs3, Dis3l, Clns1a,
Calm2, Tmem176a, RGD1565157, Gstp1, Fam98a, Mrpl45, Osbpl9, Psmb3, Pet100, Tnfrsf12a, Bri3, Pgk1, Atf3, Eif5, Mgst1, Dpm2, Coq3, Pgap6, Hspe1, Vim, Acta2, Rin2, Apoo, Ldha, Trap1,
Cox14, Ppargc1a, Psmc2, Ddi2, Chkb, Diaph1, Slc25a30, Laptm4b, Fmc1, Klf4, Rnpep, Ndufs7, Use1, Babam2, Immt, Tmed10, Lamp1, Xpo7, Ankrd13c, Trim28, Swi5, Mrps33, Rhcg, Jtb, Ahcy,
Fos, Samm50, Trappc6a, Ppa1, Gpx3, Pitpnb, Fam107b, Plcg1, Stard10, Hsd17b1, Pnp, Selenof, Yipf1, Plpp3, Pgam1, Nedd8, Gucy1b2, Ppp1r1a, Anpep, Exosc4, Uqcc2, Ncbp1, Sub1, Zfp707l1, Gnmt,
Pfdn1, S100a4, Pnrc2, Urod, Polr2g, Cog2, Adamts1, Cryab, Selenow, Ntmt1, Flna, Mcrip2, Cops9, Stt3b, Cops4, Dusp11, Actl6a, Khdc4, Stat3, Serf2, Ndufa10l1, Rps6, Slc35e3, Depp1, Cdk1,
Spp2, Clybl, Hmgn3, Macrod1

Down-regulated or lower (296):
Aadat, Abhd14b, Acox1, Acsm2, Acss2, Adi1, Auh, Agpat1, Agxt2, Ak3, Akr1a1, Akt1, Aldh6a1, Amfr, Arf4, Arhgap18, Arl15, Arl8b, Armc10, Aspa, Atad1, Atp1b3, Atp5f1a, Atp5f1c, Atp5mc2,
Atp5po, Atp6v0e2, Atp6v1a, Atp6v1c1, Baat, Bach1, Bcap31, Bkgd, Bsg, Bzw1, C1h9orf85, Calm3, Camk2n1, Canx, Ccdc47, Ccl2, Ccni, Cd1d1, Cd74, Cdh1, Cela1, Cfl1, Chpt1, Chst10, Cisd1,
Clcn1, Clp1, Clta, Cltc, Cltrn, Cmpk1, Coa5, Col4a1, Col4a5, Copa, Copz1, Cotl1, Cox7b, Cpeb4, Crtap, Cryz, Cs, Cstb, Ctdsp1, Cth, Cubn, Cxcl12, Cxxc5, Cyb5a, Cycs,
Cyp51, Dapk1, Ddx27, Defb1, Degs1, Dgkg, Dhtkd1, Dio1, Dlat, Dstn, Dusp7, Dynll1, Echs1, Eef1b2, Ei24, Eif3h, Enpep, Epcam, Erp29, Esd, Etfb, Faap24, Fbln5, Fbp1, Fbxw11,
Fibp, Fmo3, Folr1, Furin, Gabarap, Galnt11, Gatm, Gbe1, Gclc, Gclm, Gdi2, Gga3, Glb1, Glmp, Glod5, Glul, Grhpr, Grn, Gsr, Gsta3, Hadhb, Hand1, Hao2, Hibadh, Higd2a,
Hipk1, Hmga2, Hnmt, Hnrnpk, Hpn, Hsbp1, Hsd11b2, Iah1, Ibsp, Id2, Id3, Igsf11, Inhbe, Itgb1, Ivns1abp, Kat5, Kdelr1, Kiaa1191, Klk1b3, Lactb2, Lamp2, Lamtor1, LOC120102456, LOC685548, LOC690109,
Lrp2, Lrpap1, Ltbp4, Luc7l2, Maf, Maf1, Mag, Map2k5, Marchf6, Mat2b, Mef2a, Mgat3, Mgp, Mpc1, Mrfap1, Mrpl41, Mtx2, Mvd, Myh9, Ndfip1, Ndrg1, Ndufa3, Ndufb11, Ndufb5, Ndufs2,
Nedd4, Neurl2, Nfe2l2, Nit1, Nlgn2, Nlrp6, Nme1, Nnt, Npm1, Nptxr, Nrep, Nudt4, P4hb, Pabir1, Pah, Park7, Pcbp1, Pck1, Pdcd6ip, Perp, Pgrmc1, Pklr, Plac8, Plekhb2, Pllp,
Pole4, Pon2, Popdc2, Ppfibp1, Ppp1r18, Ppp2ca, Ppp2cb, Ppp2r1b, Prdx1, Prelid1, Prph, Prss8, Psat1, Psma1, Psmd4, Psph, Pyroxd2, Rab11a, Rab11b, Rab5if, Rai14, Rbis, Rbm39, Retsat, Rhoa,
Rida, Rmnd5a, Rnf10, Rnf128, Rnf5, Rpl10, Rpl29, Rpl39, Rps11, Rps20, RT1-Da, Sdhb, Sdhd, Selenop, Sephs2, Sert1, Sesn1, Slc13a2, Slc22a2, Slc25a52, Slc27a2, Slc3a1, Slc6a18, Slc6a8, Slc7a9,
Slpi, Smim14, Smpd1, Smurf2, Snrpel1, Snw1, Snx2, Snx3, Sod1, Sorbs1, Sostdc1, Sparc, Spp1, Sptbn1, Stard7, Stmn1, Sypl1, Tacr1, Tafazzin, Tceal8, Tff3, Tgoln2, Thada, Timm17a, Tln1,
Tm9sf2, Tmbim6, Tmem126a, Tmem38b, Tns1, Tpcn1, Tpm4, Tpt1, Trim3, Tsen34, Tst, Ubl3, Umod, Uqcrh, Uso1, Vdac3, Wbp2, Wdr13, Wsb2, Ybx1, Znrf1
